CPC007 A549 24H-kuc103428n-10.0
Homo sapiens, Enrichr library LINCS L1000 Chem Pert

Set type: genes differentially expressed after treatment with a drug or compound
Resource: https://clue.io/

Up-regulated or higher (50):
MGRN1, ERLIN1, FZD8, SLC30A10, SH3BP5, RRP8, TRIM13, CGGBP1, CDHR1, HLTF, CEP76, CACNB1, PLSCR4, NPC1, GRID2, RFX1, KDM4B, GNAT1, PPP2R5D, NMT1, ERAP1, CDX1, CD6, C2CD5, GHITM,
CGREF1, SNCA, DENR, ZNF839, HLF, EPB41L2, PLP1, ATG3, MAIP1, SLC29A1, AMACR, CXCR1, ATP6V1D, NTRK2, APEH, ACTL8, ZPBP, CELF2, AP1M2, HEG1, CPNE6, ILK, ADH5, ANK1, KCNK5

Down-regulated or lower (62):
- ACHE (acetylcholinesterase (Yt blood group))
- AHCYL2 (adenosylhomocysteinase like 2)
- AICDA (activation induced cytidine deaminase)
- AKAP13 (A-kinase anchoring protein 13)
- ALOX5AP (arachidonate 5-lipoxygenase activating protein)
- ANKRD2 (ankyrin repeat domain 2)
- APMAP (adipocyte plasma membrane associated protein)
- ATF7IP (activating transcription factor 7 interacting protein)
- BMAL1 (basic helix-loop-helix ARNT like 1)
- BNIP3 (BCL2 interacting protein 3)
- BTD (biotinidase)
- CCDC81 (coiled-coil domain containing 81)
- CCL22 (C-C motif chemokine ligand 22)
- CDC14B (cell division cycle 14B)
- CDC42BPA (CDC42 binding protein kinase alpha)
- CDKL3 (cyclin dependent kinase like 3)
- CENPN (centromere protein N)
- CHRNA2 (cholinergic receptor nicotinic alpha 2 subunit)
- CILP (cartilage intermediate layer protein)
- CLTA (clathrin light chain A)
- COPS7B (COP9 signalosome subunit 7B)
- COPS8 (COP9 signalosome subunit 8)
- COX17 (cytochrome c oxidase copper chaperone COX17)
- CRLF1 (cytokine receptor like factor 1)
- DTNB (dystrobrevin beta)
- DUSP3 (dual specificity phosphatase 3)
- DYRK1B (dual specificity tyrosine phosphorylation regulated kinase 1B)
- ENPP1 (ectonucleotide pyrophosphatase/phosphodiesterase 1)
- GFI1B (growth factor independent 1B transcriptional repressor)
- HAX1 (HCLS1 associated protein X-1)
- HLA-DRA (major histocompatibility complex, class II, DR alpha)
- IFNA2 (interferon alpha 2)
- IQCH (IQ motif containing H)
- ITGB3 (integrin subunit beta 3)
- KLHL20 (kelch like family member 20)
- LAMA3 (laminin subunit alpha 3)
- MYCBP2 (MYC binding protein 2)
- NPEPL1 (aminopeptidase like 1)
- NR2F6 (nuclear receptor subfamily 2 group F member 6)
- NRF1 (nuclear respiratory factor 1)
- OXCT1 (3-oxoacid CoA-transferase 1)
- PARP2 (poly(ADP-ribose) polymerase 2)
- PDE4A (phosphodiesterase 4A)
- PMPCA (peptidase, mitochondrial processing subunit alpha)
- PNLIPRP2 (pancreatic lipase related protein 2 (gene/pseudogene))
- PPID (peptidylprolyl isomerase D)
- PSMB10 (proteasome 20S subunit beta 10)
- PTMA (prothymosin alpha)
- PTPN13 (protein tyrosine phosphatase non-receptor type 13)
- RARB (retinoic acid receptor beta)
- REEP4 (receptor accessory protein 4)
- RNMT (RNA guanine-7 methyltransferase)
- RPA1 (replication protein A1)
- ST3GAL6 (ST3 beta-galactoside alpha-2,3-sialyltransferase 6)
- TBX10 (T-box transcription factor 10)
- TM4SF1 (transmembrane 4 L six family member 1)
- TMEM230 (transmembrane protein 230)
- ZFAND5 (zinc finger AN1-type containing 5)
- ZWILCH (zwilch kinetochore protein)
- ZWINT (ZW10 interacting kinetochore protein)
- ZXDB (zinc finger X-linked duplicated B)
- ZXDC (ZXD family zinc finger C)
